Experiment: PPARD KO HCT116 HUMAN GSE89729 RNASEQ UP
Species: Homo sapiens
Database: ChEA3 benchmark signatures
Content: genes that go up after a single transcription factor is knocked out, knocked down or overexpressed (GEO study)

Genes (482):
ABCE1, ABCF2, ACADVL, ACLY, ACSL3, ACTB, ACTG1, ACTN4, ACTR1A, ACTR2, ADAM9, ADRM1, AGO2, AGPAT5, AHCY, ALDH1A3, ALDOA, ALYREF, ANAPC1, ANKRD10, ANO1, ANP32A, ANXA3, AP1G1, AP3D1,
APLP2, ARF1, ARHGAP11A, ARHGAP29, ARHGEF12, ARID1A, ARPC2, ARPC4, ARPP19, ASPM, ATAD2, ATP1A1, ATP2A2, ATP5F1B, ATP5MF, ATP5PB, ATP5PD, ATRX, AZIN1, B4GALNT1, BAG6, BAZ1B, BCCIP, BCL9L, BIRC5,
BLOC1S5-TXNDC5, BRCA1, BRCA2, BUB1, BUB1B, BUB3, C1QBP, CACYBP, CANX, CAP1, CAPN2, CAV1, CBL, CBX1, CBX5, CCAR2, CCND1, CCT2, CCT3, CCT5, CCT6A, CCT7, CDC20, CDC27, CDC42BPA,
CDC6, CDCA3, CDK4, CDV3, CENPE, CENPF, CEP55, CERS2, CFL1, CHCHD2, CHMP2B, CHORDC1, CIT, CKAP5, CLDND1, CLTC, CLU, CNBP, CNN2, CNOT1, CPSF1, CPSF2, CSDE1, CSE1L, CTBP1,
CTNND1, DARS1, DCAF7, DDT, DDX1, DDX17, DDX21, DDX23, DDX24, DDX3X, DDX46, DDX5, DDX6, DEK, DHFR, DHX9, DIAPH1, DLAT, DMXL2, DNMT1, DPP9, DSG2, DSTN, DYNC1H1, ECT2,
EEF1B2, EFTUD2, EIF3C, EIF4A1, EIF4B, EIF4G2, EIF5A, EIF5B, EMP1, EP400, EPB41L2, ESRP1, EWSR1, EZR, FADS1, FAR1, FKBP4, FLNA, FOXK2, FOXM1, FTH1, GAPDH, GET3, GLO1, GNB2,
GOLGA8A, GOLM2, GPD2, GPRC5A, GSE1, GSN, GSTP1, GTF2H2C_2, H2AZ1, H3-3B, HCFC1, HDGF, HECTD1, HELLS, HERC3, HEXIM1, HGS, HMGA1, HMGB1, HMGB2, HMGN2, HNRNPC, HNRNPK, HNRNPL, HNRNPU,
HNRNPUL1, HP1BP3, HSP90AA1, HSP90AB1, HSPA1B, HSPA4, HSPA8, HSPD1, HUWE1, HYOU1, IARS2, IDH3B, ILF2, IRAK1, IREB2, ITGA3, ITGB1, JUP, KHDRBS1, KIF5B, KMT2D, KNL1, KPNA2, KPNB1, KRT18,
KRT8, LAMA5, LAMP1, LDHB, LMNA, LMNB1, LMNB2, LOC102724594, LRRC58, LRRK1, LSM14A, LTV1, MACF1, MACROH2A1, MAFG, MAGEA2B, MAGEA9, MAZ, MBNL1, MCM4, MCM5, MCM6, MCM7, MCMBP, MDH1,
MED24, MFN2, MKI67, MLF2, MOB1A, MORF4L1, MPRIP, MRFAP1, MRPL37, MRTFB, MT-ND1, MT-ND2, MT-ND3, MT-ND4, MT-ND5, MT-ND6, MT1E, MT2A, MTMR2, MTRNR2L12, MYBBP1A, MYCBP2, MYH9, MYL6, MYOF,
NAA50, NACC1, NCAPD3, NCKAP1, NCOA4, NDC1, NDUFA9, NDUFS1, NELFB, NFAT5, NOC2L, NOL11, NOLC1, NOMO1, NOP56, NPM1, NRAS, NSD2, NSFL1C, NUCKS1, NUCLEOLIN, NUDC, NUFIP2, NUP107, NUP153,
NUP188, NUP58, OAT, OGA, OSBPL8, OXA1L, PA2G4, PAFAH1B2, PAICS, PALLD, PAPOLA, PARP1, PARP4, PCBP2, PCF11, PCNA, PCSK9, PDS5A, PFN1, PGAM4, PHB1, PHB2, PHLDB2, PICALM, PIK3C2A,
PKM, PKP3, PLCB3, PLEC, PNISR, POLD1, POLR1G, PPIA, PPP2R5C, PRC1, PRDX3, PRKAR1A, PRKDC, PRMT5, PRP4K, PRPF40A, PRPF8, PRR11, PRR13, PRRC2B, PRRC2C, PSMC1, PSMD11, PSMD12, PSMD13,
PSMD2, PSMD6, PSME3, PSME4, PTBP1, PTBP3, PTDSS1, PTMA, PTMS, PTP4A1, PTPN11, PUF60, PYCR1, RAD21, RAD23B, RAD50, RAN, RANBP2, RBBP6, RBM12, RCC1L, RCC2, RDX, RGPD5, RICTOR,
RNF187, RPL21, RPL26, RPL6, RPL7A, RPL8, RPS15, RPS2, RPS20, RPS24, RPS25, RPS26, RPS2P5, RPS7, RPSA, RRM1, RRM2, RSL1D1, RUVBL2, S100A6, S100A9, SAE1, SC5D, SCAF11, SCNN1A,
SEPTIN11, SERPINH1, SETD7, SF3B2, SFPQ, SHTN1, SLC12A2, SLC20A1, SLC22A5, SLC25A21, SLC25A3, SLC25A5, SLC6A4, SLC7A5, SMC4, SMG1, SMG5, SMN2, SMPD4, SNRNP200, SNRNP40, SNW1, SNX5, SPCS3, SPOPL,
SREBF1, SREBF2, SRGAP3, SRRM2, SRRT, SRSF2, SSRP1, ST14, STK39, STMN1, STOML2, STT3B, SUPT16H, SYNCRIP, SYNE2, SYTL2, TASOR2, TBC1D9B, TBL1XR1, TCOF1, TIMELESS, TM9SF3, TMED8, TMEM123, TMEM209,
TMPO, TNPO3, TOMM22, TOMM40, TOMM70, TOP2A, TPD52L2, TPI1, TPM3, TPM4, TPX2, TRIM28, TRIM33, TRIM44, TRIP12, TRMT1, TROAP, TUBA1B, TUBA1C, TUBB2A, TUBB4B, TWF1, U2AF2, U2SURP, UBE2D3,
UBE2V1, UBE2V2, UBE3C, UBQLN1, UBQLN4, UBR3, UBR5, UBXN4, UHMK1, UHRF1, UPF1, USP19, USP5, UTP20, VCL, WAC, WASH5P, WDR1, WDR43, WDR82P1, XPO1, XPO4, XRCC5, XRCC6, YBX1,
YWHAB, YWHAE, YWHAQ, YWHAZ, ZNF121, ZNF24, ZWINT
